# BD-17-LT43_0.1uM

Organism: Homo sapiens
Source: Harmonizome dataset NIBR DRUG-seq U2OS MoA Box Gene Expression Profiles
Set type: drug perturbation
Association: gene-drug perturbation associations by differential expression of gene following drug perturbation
Measurement: gene expression by RNA-seq

Dose=0.1uM, 3-((6-((5-Chloropyridin-2-yl)amino)pyrimidin-4-yl)amino)-4-(ethylsulfonyl)-N-methylbenzenesulfonamide, Tnni3 kinase inhibitor targeting TNNI3K (Novartis, 68304261)

Decreased expression (1):
USP21

Link: https://pubchem.ncbi.nlm.nih.gov/compound/68304261
